# Azithromycin (hydrate)_SNU-1

Organism: Homo sapiens
Source: Harmonizome dataset Tahoe Therapeutics Tahoe 100M Perturbation Atlas
Set type: drug perturbation
Association: gene-drug perturbation associations by differential expression of gene following drug perturbation
Measurement: gene expression by RNA-seq

Azithromycin (hydrate) perturbation in SNU-1 cell line (Tahoe Therapeutics)

Increased expression (100):
HSPA5, BNIP3, RPS12, HSP90AB1, ERO1A, HSP90B1, RBMS3, B2M, TXNIP, ENO1, HNRNPU, WSB1, SQSTM1, RNF145, BNIP3L, MINDY2, KIF5B, P4HA1, AKAP10, NPM1, MT2A, PGK1, TM4SF1, MXI1, YWHAE,
SRGAP1, NAMPT, PTK2, RLF, EPS8, RPS2, RPS3, HELZ, EPRS1, ARL4C, MEF2A, GBE1, RSF1, LMO7, LIMD1, IGFBP3, SYNE2, PAFAH1B1, DENR, KMT2E, KTN1, ADAM10, RPS25, CTNNB1, AKAP12,
TMF1, ATP1B3, RPL37A, HSPB1, ANKRD12, VIM, UBA6, EGLN1, KDM3A, CD2AP, ELP2, RPS10, TPM4, GOLGA4, PPME1, AP3B1, IMMT, SOS1, FTL, SET, ANKHD1, HSP90AA1, NIPBL, PPP1R15A, PTPRF,
RPL7A, PNISR, RPL17-C18orf32, CTBP2, VMP1, USP3, EPB41, VPS13C, RAB1A, GYS1, BZW1, KCNMA1, COPB1, SERPINE1, PTTG1IP, FAM13A, RB1, HIF1A, YEATS2, LYPLA1, RPS7, TMOD3, BMP2K, AP2B1, PPIG

Decreased expression (100):
- PTMA (prothymosin alpha)
- PKM (pyruvate kinase M1/2)
- PDE4D (phosphodiesterase 4D)
- VCL (vinculin)
- GAPDH (glyceraldehyde-3-phosphate dehydrogenase)
- EGFR (epidermal growth factor receptor)
- SCD (stearoyl-CoA desaturase)
- BMP10 (bone morphogenetic protein 10)
- SLC38A2 (solute carrier family 38 member 2)
- RPL35A (ribosomal protein L35a)
- FLNB (filamin B)
- GLI2 (GLI family zinc finger 2)
- PDE4B (phosphodiesterase 4B)
- POTEF (POTE ankyrin domain family member F)
- CCND1 (cyclin D1)
- NBEA (neurobeachin)
- B3GALT1 (beta-1,3-galactosyltransferase 1)
- EEF2 (eukaryotic translation elongation factor 2)
- SHC1 (SHC adaptor protein 1)
- TJP1 (tight junction protein 1)
- NPAS2 (neuronal PAS domain protein 2)
- ACTG1 (actin gamma 1)
- SPRY4 (sprouty RTK signaling antagonist 4)
- TBL1XR1 (TBL1X/Y related 1)
- RPLP1 (ribosomal protein lateral stalk subunit P1)
- ECT2 (epithelial cell transforming 2)
- CAMKMT (calmodulin-lysine N-methyltransferase)
- SOX6 (SRY-box transcription factor 6)
- GLI3 (GLI family zinc finger 3)
- AHNAK (AHNAK nucleoprotein)
- RPL34 (ribosomal protein L34)
- CPED1 (cadherin like and PC-esterase domain containing 1)
- EFNA5 (ephrin A5)
- TTC28 (tetratricopeptide repeat domain 28)
- TEAD1 (TEA domain transcription factor 1)
- CYB5B (cytochrome b5 type B)
- SLC7A1 (solute carrier family 7 member 1)
- NAV2 (neuron navigator 2)
- SFPQ (splicing factor proline and glutamine rich)
- NFAT5 (nuclear factor of activated T cells 5)
- RPLP0 (ribosomal protein lateral stalk subunit P0)
- KPNB1 (karyopherin subunit beta 1)
- SPATS2L (spermatogenesis associated serine rich 2 like)
- GSE1 (Gse1 coiled-coil protein)
- GCNT1 (glucosaminyl (N-acetyl) transferase 1)
- LOC112694756 (uncharaterized LOC112694756)
- SLC7A11 (solute carrier family 7 member 11)
- TNFRSF11B (TNF receptor superfamily member 11b)
- HJURP (Holliday junction recognition protein)
- PTMS (parathymosin)
- ANKRD11 (ankyrin repeat domain 11)
- IARS1 (isoleucyl-tRNA synthetase 1)
- CENPF (centromere protein F)
- ZNF438 (zinc finger protein 438)
- PHF14 (PHD finger protein 14)
- ZNF644 (zinc finger protein 644)
- YAP1 (Yes1 associated transcriptional regulator)
- PABPC1 (poly(A) binding protein cytoplasmic 1)
- IMMP2L (inner mitochondrial membrane peptidase subunit 2)
- CALM2 (calmodulin 2)
- TPX2 (TPX2 microtubule nucleation factor)
- ZNF217 (zinc finger protein 217)
- EPC2 (enhancer of polycomb 2)
- NCEH1 (neutral cholesterol ester hydrolase 1)
- NF1 (neurofibromin 1)
- FBLN2 (fibulin 2)
- S100A4 (S100 calcium binding protein A4)
- EBNA1BP2 (EBNA1 binding protein 2)
- MGAT5 (alpha-1,6-mannosylglycoprotein 6-beta-N-acetylglucosaminyltransferase)
- CD47 (CD47 molecule)
- ATP5F1B (ATP synthase F1 subunit beta)
- ZZZ3 (zinc finger ZZ-type containing 3)
- ZCCHC7 (zinc finger CCHC-type containing 7)
- TBC1D22A (TBC1 domain family member 22A)
- INPP4B (inositol polyphosphate-4-phosphatase type II B)
- HSPD1 (heat shock protein family D (Hsp60) member 1)
- RPL3 (ribosomal protein L3)
- PLXNA1 (plexin A1)
- TAPBP (TAP binding protein)
- SSBP2 (single stranded DNA binding protein 2)
- CREBBP (CREB binding lysine acetyltransferase)
- TAS2R14 (taste 2 receptor member 14)
- SMC4 (structural maintenance of chromosomes 4)
- RAB27B (RAB27B, member RAS oncogene family)
- TMEM65 (transmembrane protein 65)
- CITED2 (Cbp/p300 interacting transactivator with ED-rich tail 2)
- ZNF608 (zinc finger protein 608)
- SLC25A6 (solute carrier family 25 member 6)
- METTL15 (methyltransferase 15, mitochondrial 12S rRNA N4-cytidine)
- CRPPA (CDP-L-ribitol pyrophosphorylase A)
- HMGA1 (high mobility group AT-hook 1)
- CDYL (chromodomain Y like)
- ERCC6L2 (ERCC excision repair 6 like 2)
- KLF3 (KLF transcription factor 3)
- GLS2 (glutaminase 2)
- DIP2C (DIP2 acetate--CoA ligase C (putative))
- ARHGAP25 (Rho GTPase activating protein 25)
- PFN1 (profilin 1)
- DDAH1 (dimethylarginine dimethylaminohydrolase 1)
- IRS1 (insulin receptor substrate 1)
